CPC006 A375 6H-as605240-10.0
Homo sapiens, Enrichr library LINCS L1000 Chem Pert

Set type: genes differentially expressed after treatment with a drug or compound
Resource: https://clue.io/

Up-regulated or higher (18):
IGF1R, JUN, NR1H2, GFPT1, C2CD5, HUS1, CMAS, ARID4B, KIRREL1, CRYZ, CBLL1, NR3C1, ABI2, TJP1, TMED10, MPC1, CCL25, EHD2

Down-regulated or lower (71):
- LPGAT1 (lysophosphatidylglycerol acyltransferase 1)
- SH3BP5 (SH3 domain binding protein 5)
- JPT2 (Jupiter microtubule associated homolog 2)
- IL4R (interleukin 4 receptor)
- ARHGAP22 (Rho GTPase activating protein 22)
- SMNDC1 (survival motor neuron domain containing 1)
- EFHD1 (EF-hand domain family member D1)
- HFE (homeostatic iron regulator)
- BAHCC1 (BAH domain and coiled-coil containing 1)
- GTF3C2 (general transcription factor IIIC subunit 2)
- ABCA6 (ATP binding cassette subfamily A member 6)
- DIRAS3 (DIRAS family GTPase 3)
- HDAC6 (histone deacetylase 6)
- BHLHE40 (basic helix-loop-helix family member e40)
- PTPN1 (protein tyrosine phosphatase non-receptor type 1)
- PLS1 (plastin 1)
- CLN8 (CLN8 transmembrane ER and ERGIC protein)
- HNRNPDL (heterogeneous nuclear ribonucleoprotein D like)
- XRCC4 (X-ray repair cross complementing 4)
- HLA-DMA (major histocompatibility complex, class II, DM alpha)
- ADAMTS7 (ADAM metallopeptidase with thrombospondin type 1 motif 7)
- HNRNPAB (heterogeneous nuclear ribonucleoprotein A/B)
- EHMT1 (euchromatic histone lysine methyltransferase 1)
- MTERF3 (mitochondrial transcription termination factor 3)
- CHMP1B (charged multivesicular body protein 1B)
- BCLAF1 (BCL2 associated transcription factor 1)
- RUVBL1 (RuvB like AAA ATPase 1)
- AMACR (alpha-methylacyl-CoA racemase)
- APBB2 (amyloid beta precursor protein binding family B member 2)
- C2 (complement C2)
- NALF1 (NALCN channel auxiliary factor 1)
- CA4 (carbonic anhydrase 4)
- AKR1B1 (aldo-keto reductase family 1 member B)
- ALG12 (ALG12 alpha-1,6-mannosyltransferase)
- ABCA5 (ATP binding cassette subfamily A member 5)
- GUF1 (GTP binding elongation factor GUF1)
- ATP2C1 (ATPase secretory pathway Ca2+ transporting 1)
- CCL5 (C-C motif chemokine ligand 5)
- H3C8 (H3 clustered histone 8)
- APPBP2 (amyloid beta precursor protein binding protein 2)
- CEP135 (centrosomal protein 135)
- NNT (nicotinamide nucleotide transhydrogenase)
- CEP131 (centrosomal protein 131)
- FGF5 (fibroblast growth factor 5)
- LINC01565 (long independently transcribed non-coding RNA 1565)
- HCN2 (hyperpolarization activated cyclic nucleotide gated potassium and sodium channel 2)
- GHRHR (growth hormone releasing hormone receptor)
- FAM153A (family with sequence similarity 153 member A)
- CTNNAL1 (catenin alpha like 1)
- AKT1 (AKT serine/threonine kinase 1)
- GCAT (glycine C-acetyltransferase)
- AQP1 (aquaporin 1 (Colton blood group))
- F11R (F11 receptor)
- DOCK5 (dedicator of cytokinesis 5)
- NPRL2 (NPR2 like, GATOR1 complex subunit)
- AP1M2 (adaptor related protein complex 1 subunit mu 2)
- ATP11A (ATPase phospholipid transporting 11A)
- H2BC8 (H2B clustered histone 8)
- EED (embryonic ectoderm development)
- ARHGAP19 (Rho GTPase activating protein 19)
- CROCCP3 (CROCC pseudogene 3)
- MBOAT7 (membrane bound acylglycerophosphatidylinositol O-acyltransferase MBOAT7)
- CALU (calumenin)
- FAM149B1 (family with sequence similarity 149 member B1)
- CDC40 (cell division cycle 40)
- BET1 (Bet1 golgi vesicular membrane trafficking protein)
- GYG2 (glycogenin 2)
- EPHA2 (EPH receptor A2)
- CCR9 (C-C motif chemokine receptor 9)
- ARHGAP25 (Rho GTPase activating protein 25)
- ADAR (adenosine deaminase RNA specific)
